# BRD-K60170940

Organism: Homo sapiens
Source: Harmonizome dataset LINCS L1000 CMAP Chemical Perturbation Consensus Signatures
Set type: small molecule perturbation
Association: gene-small molecule associations by differential expression of gene following small molecule perturbation
Measurement: gene expression by L1000 assay

Increased expression (34):
RAB4A, SERGEF, SYNGR3, RPS4Y1, CHFR, SPDEF, HS2ST1, SPATA7, NXPE3, ZMYM5, RABIF, MAP3K1, POLR1D, ELOVL1, ERMAP, SLC35D2, DENND1A, PSPC1, SLC27A3, DDX43, LPAR6, GOLGA2P5, JUP, IRF7, RIPPLY3,
ZNF257, EHHADH, VPS11, C1orf50, SPARC, NUDT13, CD96, SLC30A10, MAP9

Decreased expression (53):
- ZDHHC6 (zDHHC palmitoyltransferase 6)
- PAICS (phosphoribosylaminoimidazole carboxylase and phosphoribosylaminoimidazolesuccinocarboxamide synthase)
- POLR2B (RNA polymerase II subunit B)
- PLA2G2D (phospholipase A2 group IID)
- FSD1 (fibronectin type III and SPRY domain containing 1)
- NUDCD3 (NudC domain containing 3)
- PDE1B (phosphodiesterase 1B)
- BMP6 (bone morphogenetic protein 6)
- MARCO (macrophage receptor with collagenous structure)
- CALM3 (calmodulin 3)
- ITFG1 (integrin alpha FG-GAP repeat containing 1)
- SYN3 (synapsin III)
- SLC26A10P (solute carrier family 26 member 10, pseudogene)
- CHIT1 (chitinase 1)
- CRB1 (crumbs cell polarity complex component 1)
- TMEM165 (transmembrane protein 165)
- ABLIM3 (actin binding LIM protein family member 3)
- CLOCK (clock circadian regulator)
- ANOS1 (anosmin 1)
- FOXN3-AS2 (FOXN3 antisense RNA 2)
- DACH1 (dachshund family transcription factor 1)
- NCR2 (natural cytotoxicity triggering receptor 2)
- JAM2 (junctional adhesion molecule 2)
- CPNE1 (copine 1)
- MAP3K5 (mitogen-activated protein kinase kinase kinase 5)
- SEL1L3 (SEL1L family member 3)
- HHLA1 (HHLA1 neighbor of OC90)
- VAV1 (vav guanine nucleotide exchange factor 1)
- ADAM12 (ADAM metallopeptidase domain 12)
- FGF23 (fibroblast growth factor 23)
- SLC39A8 (solute carrier family 39 member 8)
- MAP4K1 (mitogen-activated protein kinase kinase kinase kinase 1)
- BUB1B (BUB1 mitotic checkpoint serine/threonine kinase B)
- ATP2C2 (ATPase secretory pathway Ca2+ transporting 2)
- DPF3 (double PHD fingers 3)
- SLC43A3 (solute carrier family 43 member 3)
- PAK6 (p21 (RAC1) activated kinase 6)
- ASCL3 (achaete-scute family bHLH transcription factor 3)
- H3-3B (H3.3 histone B)
- DHX9 (DExH-box helicase 9)
- FSTL4 (follistatin like 4)
- NME1 (NME/NM23 nucleoside diphosphate kinase 1)
- SRCAP (Snf2 related CREBBP activator protein)
- SLC1A3 (solute carrier family 1 member 3)
- ADAM20 (ADAM metallopeptidase domain 20)
- FCRL2 (Fc receptor like 2)
- ITGB2 (integrin subunit beta 2)
- STAU1 (staufen double-stranded RNA binding protein 1)
- CCDC7 (coiled-coil domain containing 7)
- SMCP (sperm mitochondria associated cysteine rich protein)
- MEF2C (myocyte enhancer factor 2C)
- SLC7A7 (solute carrier family 7 member 7)
- ZFYVE9 (zinc finger FYVE-type containing 9)
